DYRK3 knockdown 96h A375
Homo sapiens, Enrichr library L1000 Kinase and GPCR Perturbations

Set type: genes differentially expressed after knockdown, knockout, mutation or overexpression of the named gene
Resource: https://clue.io/

Up-regulated or higher (300):
AAK1, AANAT, ABCC9, ABCD1, ACKR2, ACSBG1, ADAM22, ADRA1A, AFF2, AGAP2, AGGF1, AKAP5, AKAP6, ALK, AMOT, ANKS1B, ANO2, ANP32A-IT1, AP4S1, ARMCX4, ASIC3, ASIC4, ASIP, ATP1B4, AVPR1A,
AZGP1P1, B3GALT1, B3GALT5, C19orf73, C5AR2, CA5B, CACNA1C, CACNA1G, CACNG2, CCDC121, CCR4, CDADC1, CDH20, CDH8, CEP104, CEP164, CEP290, CFAP46, CHD2, CHRM5, CHRNA1, CHRNA10, CHRNA4, CHRNB3, CHRNE,
CNOT4, CNTN5, CNTN6, CNTNAP3B, COL11A1, COQ8B, CRHR2, CRX, CRYGA, CRYGB, CSNK1D, CSNK1G1, CSRNP2, CUBN, CYP4A22, CYSLTR1, DCAF13, DCAF4, DDR1-DT, DHDDS, DIAPH2-AS1, DKFZP434C153, DLG2, DMC1, DNAH2,
DNAJC28, DOCK6, DOP1A, DOT1L, DTX3, EDA, ELOA2, EMX1, ENTREP2, EPB41L4A-DT, EPCAM, EXOSC1, FAM131B, FCGR1A, FCN2, FER1L4, FETUB, FFAR3, FGFR2, FLJ11292, FLJ21369, FN3K, GDAP2, GJA9, GON4L,
GPATCH4, GPC1, GPR12, GPR162, GPR37L1, GPR45, GPR50, GRIA4, GRID2, GRIK3, GRIN2C, GUCY1A2, GUCY2F, H2AP, H3C12, HCG4, HCG4B, HCN4, HCRTR2, HECW1, HERC3, HRK, IDS, IFNA14, IFNW1,
IFT54, IL17A, IL25, INE1, INSL5, INTS3, KCND3, KCNJ5, KDM6B, KIAA0509, KIAA1654, KIF26B, KIRREL1, KRT12, KRTAP1-3, KRTAP2-4, L3MBTL1, LAMB4, LARGE1, LGI2, LINC00574, LOC100093698, LOC100272228, LOC100507164, LOC220077,
LOC389906, LOC400084, LTK, LYZL6, MAGIX, MAP1A, MAU2, MBL1P, MC2R, MC3R, MECP2, MIP, MKRN7P, MMP24, MMP27, MROH9, MRPL41, MST1L, MYH15, MYO7B, NAB2, NAGLU, NCOA3, NDUFAF5, NIT1,
NKX3-2, NOP14-AS1, NPVF, NR2E3, NRIP2, OGG1, OPN1SW, OR12D3, OR1E1, OR7C1, OR7E24, PAOX, PCDHA6, PCDHGA8, PCDHGB6, PCGF3, PDE12, PDE6B, PDPK1, PDZD7, PHF3, PKD1L1-AS1, PKNOX1, PLA2R1, PLEKHG3,
POFUT2, POU4F3, POU6F2, PPIEL, PRDM9, PRKG1, PRPH2, PRR14L, PTPN1, PTPRH, PVT1, RAB40A, RAD52, RAPSN, RBM41, RBPJL, RCVRN, REPS1, RERE, RIC3, RIMS1, RNF17, RRH, SCAF11, SCAI,
SCAND2P, SCN4A, SEMA3D, SERGEF, SH3BP2, SHANK1, SIGLEC8, SIM1, SIT1, SLC22A13, SLC22A2, SLC25A4, SLC30A4, SLC34A1, SLC9A5, SLITRK3, SMG7-AS1, SNTB2, SNTG2, SOX4, SP3P, SPATA31C2, SPTLC3, SSTR4, SYT12,
TAPT1, TAS2R9, TBX1, TECTA, TEX13A, TIAM2, TIGD6, TIMP1, TMC7, TMEM143, TMEM8B, TNFRSF4, TNKS, TPT1, TPT1P8, TRBV10-2, TRD, TRIM33, TRIP11, TRMT9B, TSC22D2, TTC12, TUBG2, TULP2, USP2,
USP29, VIPR2, WNT2B, WRNIP1, WSCD2, ZBTB35, ZFHX2, ZNF155, ZNF205-AS1, ZNF224, ZNF235, ZNF287, ZNF3, ZNF345, ZNF362, ZNF44, ZNF440, ZNF460, ZNF471, ZNF613, ZNF675, ZNF75D, ZNF770, ZNF79, ZNF816

Down-regulated or lower (300):
ABCG4 ABI2 ABITRAM ACOT9 ADK ALG3 AMBP ANKHD1 ANP32B ANP32E ANXA7 APAF1 APBA1 ARF4 ARHGAP1 ARIH2 ASPM ATG13 ATP6V1D AURKA AURKB BBIP1 BDH1 BIRC5 BLVRA
BRCA1 BRD8 BUB1 BUD31 C6orf15 C9orf40 CAMKMT CASC3 CAST CASZ1 CBX8 CCNA2 CCNB1 CCT4 CDC25C CDK2 CEACAM3 CENPA CENPF CENPM CEP85 CGGBP1 CHAT CHEK2 CINP
CNDP2 CNOT1 CNTLN CREG1 CRKL CSNK1G3 CUL3 DCAF11 DCLRE1A DDX23 DDX28 DDX46 DEK DEPDC1 DIMT1 DIO3 DKFZP434A062 DTYMK DYRK3 ECE1 EDA2R EEF1A1 EIF1 EIF2S2 EIF4EBP1
EIPR1 EPB41 ERCC8 ERI2 ERO1A ESPL1 EXOSC4 EXOSC7 FANCA FASN FASTKD2 FBXO22 FDPS FH FKBPL FUS GALK1 GAPDH GFRA2 GLE1 GPN1 GRK6 GSPT1 GTPBP1 GUCA1B
HIRIP3 HNRNPA1 HNRNPD HSD17B10 HTR4 HTR5A IARS2 INCENP INSL6 INTS7 IPO9 ISCA1 JPT2 KANSL3 KCNA4 KCNAB3 KCNH4 KDELR2 KDM4C KIAA0586 KIF20A KIF2A KIF2C KIR2DL1 KISS1
KLF15 KSR1 LBR LDHB LENEP LOC100131298 LRRC3 LRRN2 LSM1 LSM5 LYRM1 MAPK1 MBTPS1 MBTPS2 MCMBP MCPH1 MELK MFAP3 MIR600HG MKRN2 MMP17 MPL MRPS16 MTHFD2 MTO1
MUC8 MYBPC3 MYCBP MYO19 NACA4P NCAPH2 NCBP1 NEDD4 NEK2 NEUROD4 NHEJ1 NIPSNAP1 NME1 NOCT NOL12 NPRL3 NR2F6 NR6A1 NRDC NT5M NUDT21 NUDT7 NUP188 NUP54 NUP85
ODAD2 OPRM1 PARP1 PCMT1 PDK3 PDS5A PGRMC1 PHF24 PHKB PHTF2 PIGO PIK3R4 PIN1P1 PIWIL2 PKMYT1 PRKAG2 PRKAR2A PRUNE1 PSIP1 PSMB6 PSME2 PTCH2 PTPN2 PTTG3P PUS7L
PYGL PYGO1 RAB3IL1 RAD54L RB1 RECQL4 REXO2 RFC1 RIN3 RLIG1 RNMT ROS1 RPA1 RPA2 RPL17 RPL19 RPL23A RPL32 RPL41 RPL6 RPL7 RPL9 RPLP0 RPLP1 RPS10
RPS12 RPS13 RPS15A RPS18 RPS2 RPS27 RPS3A RPS4X RRP12 RSU1 RTRAF S100G S1PR2 SCARB1 SCML2 SCRN1 SDHB SEC23IP SEC61B SENP6 SF3A1 SHLD2 SIGMAR1 SKA1 SLC16A8
SLC19A1 SLC39A9 SMC2 SMC4 SMNDC1 SNRNP200 SNRPD3 SPTBN2 SPTLC1 SRP72 ST7 STAG1 STX10 SYDE1 SYK TAB2 TBC1D15 TDP1 TERT THOC5 TIAL1 TIMELESS TLK1 TMCO1 TMEM11
TMEM186 TMEM209 TMX1 TOP3A TPSG1 TRAP1 TRDMT1 TRMO TROAP TTC22 TUB UBE2C VPS13A VPS54 WDR59 XBP1 XPO6 ZC3H11A ZC3H7A ZDHHC6 ZNF197 ZNF324B ZNF614 ZNF639 ZNF76
